Experiment: PAX6 KO MOUSE GSE45143 CREEDSID GENE 3098 UP
Species: Mus musculus (genes given as human orthologs)
Database: ChEA3 benchmark signatures
Content: genes that go up after a single transcription factor is knocked out, knocked down or overexpressed (GEO study)

Genes (286):
ABHD4, ABRACL, ACKR3, ACTC1, AKAP12, AKR1A1, ALDH1A1, ANXA1, ANXA2, ANXA5, APLNR, APOE, APPL2, ARPC3, ATF3, ATP5F1D, ATP5F1E, ATP5MC3, ATP5MF, ATP5PF, ATP6V0C, ATP6V0E1, ATP6V1F, B2M, BCAM,
BDH2, BMP4, BOD1, BRI3, BTG1, CALD1, CALM2, CALR, CAPNS1, CCND2, CCNG2, CD164, CD24, CD81, CDC42, CDH1, CDKN1C, CHCHD10, CITED2, CLDN4, CLIC1, CLK1, CLU, CNN2, CNN3,
COL18A1, COL2A1, COX4I1, COX5B, COX6B1, COX6C, COX7A2, COX8A, COXFA4, CRABP1, CRX, CRYAA, CRYAB, CRYBA1, CRYBB1, CRYBB3, CRYGA, CRYGB, CST3, CSTB, CTNNB1, CTSB, CTSD, CTSL, CYB5A,
CYBA, DAD1, DCT, DCTN3, DDIT4, DEGS1, DMXL2, DNAJB9, DSP, DUSP1, DYNLL1, DYNLRB1, EFEMP1, EFNB2, EIF1, EIF3K, EIF4A2, ELOB, EMCN, ERRFI1, ESRP1, ETFB, F2R, F3, FAM107B,
FGFR2, FKBP9, FOXC1, FSTL1, FTH1, GABARAP, GABARAPL1, GJA1, GPNMB, GPR180, GPX1, GPX8, GSTA4, GSTP1, GYG1, H19, HEXA, HIGD2A, HSPA1B, HSPB1, HSPE1, IFITM2, IFITM3, IGF2, IGFBP2,
IGFBP3, IGFBP5, IMMP1L, IRF6, ITGA6, ITGB5, ITM2C, JUN, KLF6, KLHDC8B, KRT15, KRT18, KRT5, KRT8, LAMB1, LAMP2, LAPTM4A, LGALS1, LGALSL, LONRF1, LPAR6, LXN, LYSMD3, MAGED1, MAGOH,
MAP1LC3A, MAP1LC3B, MCL1, MDK, MEG3, MEST, MGST1, MITF, MLANA, MT2A, MTARC2, MYL1, MYL11, MYL12A, MYL6, MYRF, NAB2, NACA, NCKAP1, NDUFA13, NDUFA3, NDUFA6, NDUFB6, NDUFB7, NDUFC1,
NDUFS5, NDUFV3, NFKBIA, NNAT, NOP10, NPC2, NR1I4, NR4A1, NREP, NRP2, OAZ1, OCA2, OGN, PARM1, PCP4, PDGFC, PDPN, PERP, PGAM1, PGRMC1, PIGP, PIP4P2, PLD3, PLTP, PLVAP,
PMEL, PNRC1, PPP1R15A, PRNP, PSAP, PXN, RAB5A, RBM45, RBMS1, RBP1, RDH10, RHOB, RLBP1, ROMO1, RPL22L1, RPL27, RPL28, RPL3, RPL32, RPL35A, RPL37A, RPL38, RPLP2, RPS15A, RPS20,
RPS21, RPS27A, RPS27L, RPS28, RPS29, RPS4XP3, RSRP1, S100A11, SAT1, SDC4, SDCBP, SDF2, SEC61G, SELENOK, SELENOP, SELENOW, SERPINH1, SERTAD1, SESN3, SGK1, SH3BGRL3, SLC3A2, SLC4A2, SLC4A5, SLC6A15,
SLIRP, SMDT1, SMIM14, SNAP47, SNHG8, SPARC, SPG21, SQSTM1, SRP14, STRA6, TAGLN, TCEAL8, TCEAL9, TGIF1, THBS1, TMA7, TMEM256, TMEM88, TMEM98, TMSB10, TMSB4X, TPM4, TPT1, TRPM1, TSC22D1,
TSPAN10, TTR, TYR, TYRP1, UBA52, UBC, UQCR11, UQCRB, UQCRH, VAMP8, WLS
